Organism: Homo sapiens
Source: MSigDB 2026.2.Hs, computational perturbation signatures

Members (35):
SPI1, HLA-DPB1, PXK, INPP5B, SYNC, DOCK2, CD48, LIMD2, CARD8, ITGA4, DOCK11, FLI1, GYPC, ARHGEF6, ANGPTL6, PIK3CD, ARHGAP15, GPR65, PTPN22, NLRC3, LAPTM5, CERKL, LDLRAD4, CCDC28B, CYSLTR1,
EVI2A, WIPF1, ARHGAP9, IRAK4, IL16, CD72, TXLNB, LPXN, ZNF671, SMAP2

Gene set: GENES_CORRELATED_WITH_PIK3CD_DEPENDENCY
Genes correlated with the sensitivity to CRISPR knockdown of gene PIK3CD. The procedure to generate this gene set is as follows: we began by generating a CRISPR sensitivity vector using the negative relative cell viability readouts from the DepMap CRISPR screen (release 25Q3, Broad Institute) for gene PIK3CD. We aligned this dependency data with DepMap global mRNA expression data (CCLE mRNA, release 25Q3), retaining only the 1,106 cell lines present in both datasets. The overlapping samples were randomly partitioned into a Training Set (66%) and a Test Set (34%). Using an information-theoretic association metric, we quantified the association between the CRISPR dependency target and the mRNA expression of every gene in the training set. This process ranked genes based on how closely their expression aligned with the specific gene PIK3CD CRISPR dependency. Subsequently, we performed a gene set optimization procedure. Using varying numbers of the top-ranked genes we constructed candidate gene signatures. We then computed the association of their ssGSEA-derived enrichment scores against the CRISPR target, and identified the gene set size that maximized the association score in the training data. This procedure defined the final genetic perturbation-based gene set for gene PIK3CD. Finally, we validated the gene set against the target in the test set to ensure it exceeded a minimum association threshold (0.20).
